# CPC006 NCIH2073 6H-menadione-10.0

Organism: Homo sapiens
Source: Enrichr library LINCS L1000 Chem Pert
Set type: genes differentially expressed after treatment with a drug or compound
Resource: https://clue.io/

Up-regulated or higher (64):
ALMS1 C6orf62 LSM14A TNNT1 BLK ING1 CLCNKB ALPG ACKR4 NPM1 PTK2B EXT1 HEMK1 PSMA7 ATP6V1D INF2 CNTNAP1 NPRL3 KLK3 ADCY2 HTRA1 APOE NEDD4L NCK2 COL14A1
RAB11FIP2 GAR1 DOP1A KBTBD11 SLC1A4 CCNC LIMCH1 ARHGAP19 IQCH PPP4C ITCH ASRGL1 G3BP1 CHML TAF4 IGFBP1 NPAS1 RASA1 ADH5 FGA TCERG1 ATP6V1E1 UBQLN2 UBE2C CAB39
ARHGAP35 ASMT C2CD5 IGFBP2 SNCA DDIT4 DDB2 FBXL12 ATP6V0C ASAP3 NOLC1 ARHGAP22 ACTL7A IGHM

Down-regulated or lower (60):
- BICD2 (BICD cargo adaptor 2)
- GALNT1 (polypeptide N-acetylgalactosaminyltransferase 1)
- GTF2H2B (general transcription factor IIH subunit 2B (pseudogene))
- KCNMA1 (potassium calcium-activated channel subfamily M alpha 1)
- SPDL1 (spindle apparatus coiled-coil protein 1)
- CSNK1G1 (casein kinase 1 gamma 1)
- PPP1R12B (protein phosphatase 1 regulatory subunit 12B)
- IFI44L (interferon induced protein 44 like)
- MELK (maternal embryonic leucine zipper kinase)
- ZNF586 (zinc finger protein 586)
- CREBL2 (cAMP responsive element binding protein like 2)
- CACYBP (calcyclin binding protein)
- CLOCK (clock circadian regulator)
- BCLAF1 (BCL2 associated transcription factor 1)
- FDFT1 (farnesyl-diphosphate farnesyltransferase 1)
- DNPH1 (2'-deoxynucleoside 5'-phosphate N-hydrolase 1)
- BOP1 (BOP1 ribosomal biogenesis factor)
- GFI1B (growth factor independent 1B transcriptional repressor)
- BAD (BCL2 associated agonist of cell death)
- ARHGDIB (Rho GDP dissociation inhibitor beta)
- CTBS (chitobiase)
- ZNHIT6 (zinc finger HIT-type containing 6)
- GPATCH3 (G-patch domain containing 3)
- ACSL5 (acyl-CoA synthetase long chain family member 5)
- CALY (calcyon neuron specific vesicular protein)
- ADAM17 (ADAM metallopeptidase domain 17)
- ZNHIT3 (zinc finger HIT-type containing 3)
- CTRB2 (chymotrypsinogen B2)
- FAM131B (family with sequence similarity 131 member B)
- IGFALS (insulin like growth factor binding protein acid labile subunit)
- KRT84 (keratin 84)
- CCND3 (cyclin D3)
- BCAT2 (branched chain amino acid transaminase 2)
- ALDH9A1 (aldehyde dehydrogenase 9 family member A1)
- BTN3A1 (butyrophilin subfamily 3 member A1)
- BNC2 (basonuclin zinc finger protein 2)
- ITGB5 (integrin subunit beta 5)
- AKAP13 (A-kinase anchoring protein 13)
- CAD (carbamoyl-phosphate synthetase 2, aspartate transcarbamylase, and dihydroorotase)
- ZNF329 (zinc finger protein 329)
- NQO2 (N-ribosyldihydronicotinamide:quinone dehydrogenase 2)
- MTCL1 (microtubule crosslinking factor 1)
- ZDHHC6 (zDHHC palmitoyltransferase 6)
- WWC2 (WW and C2 domain containing 2)
- CACNB2 (calcium voltage-gated channel auxiliary subunit beta 2)
- CNTLN (centlein)
- COPZ1 (coat protein complex I subunit zeta 1)
- PLXNA1 (plexin A1)
- ARHGAP15 (Rho GTPase activating protein 15)
- GBE1 (1,4-alpha-glucan branching enzyme 1)
- CORO1A (coronin 1A)
- TMEM109 (transmembrane protein 109)
- SCP2 (sterol carrier protein 2)
- MAPKAPK5 (MAPK activated protein kinase 5)
- UBE3C (ubiquitin protein ligase E3C)
- NMRK1 (nicotinamide riboside kinase 1)
- CD84 (CD84 molecule)
- ABCG1 (ATP binding cassette subfamily G member 1)
- OXCT1 (3-oxoacid CoA-transferase 1)
- DRAM1 (DNA damage regulated autophagy modulator 1)
